# Rifampin-125 uM in DMSO-Rat-Primary rat hepatocytes-1d

Organism: Rattus norvegicus
Source: Enrichr library DrugMatrix
Set type: genes differentially expressed in rat or human cells and tissues after a compound
Resource: https://ntp.niehs.nih.gov/drugmatrix/

Up-regulated or higher (245):
Plin3, G0s2, Sec22b, Clu, Vps25, Vps29, Rpp14, Laptm4b, Tsx, Psmd11, Canx, Tagln, Itgav, Pole4, Cav1, Dnajb9, Mapk6, Tmem97, Tuba1b, Rpl12, Psat1, Vdac2, Npc2, Hspa8, Snx3,
Tln2, Tes, Dot1l, Wdfy1, Lamp1, Mthfd2, Rps15, Hmox1, Rps3a, Cd44, Hmga2, Tprg1l, Hikeshi, Cd63, Gtpbp2, Hip1r, Cuta, Slc38a2, Fbxo6, Actl6a, Slc16a3, Banf1, Slc25a3, A2m, Pdk1,
Hacd2, Entpd2, Casp4, Loxl2, Rnh1, Cnih4, Sars1, Cops9, Eif2s2, Fcgrt, Wbp2, Bag2, Bri3, Mat1a, Rps20, P4ha2, Flna, Atp6v1c1, Bhlhe40, Tacr1, Gnb1, Rpl6, Tars1, Gspt1, Nedd4,
Gsta2, Pfdn1, Dclre1a, Mgat4b, Tecpr1, Med1, Map2k1, Ugdh, Cnn3, Ctsl, Comt, Plekhb2, Cisd1, Armcx3, Me1, Grn, Gbe1, Psph, Slc39a4, Pgp, Eif4ebp1, Htra1, Rheb, Bsg, Armc10,
Gdi2, Epcam, Atp6v1a, Gpnmb, Pgap6, Med10, Uap1l1, Msmo1, Mthfd1l, Npm1, Adipor2, Slc17a5, Scamp4, Slc2a1, Pls3, Etf1, Gstp1, Washc5, Pmvk, Cops4, Btg2, Fads1, Sub1, Ola1, Chmp5,
Fermt2, Gadd45a, Hprt1, Nsun2, Pdlim1, Pgam1, Glmp, Creld1, Kcna2, Sms, Nae1, Esam, Asns, Adprs, Rnps1, Dstn, Lars1, Smox, Ldhal1, Chac1, Fkbp1a, Anxa5, Ostf1, Stx4, Rbis,
Hadhb, Iars1, Acsl4, Yae1, Mrps5, Ube2b, Ero1a, Hspb8, Sft2d1, Vps51, Popdc2, Bzw1, Utp3, Cgn, Srd5a1, Fosl1, Runx1, Hmgcr, Atp6v0b, Ap2m1, Cyp51, Tmem50a, RGD1565157, Bin1, Sc5d,
Shmt2, Tmem256, Atp6v1f, Pelo, Tpm4, Fasn, Trim27, Akr1b15, Cox5a, Tceal9, Apoe, Cnn2, Dsp, Vegfa, Adh1c, Atp6v1h, Egln1, Stbd1, Sft2d2, Slc3a2, Ppp2r1b, Gem, Bnip3l, Cdv3l1, Acsl3,
Rpl23, Hsd3b7, Trnt1, Ppp4r1, Dennd5a, Tspan3, Oser1, Rnf10, Tmem43, Dnpep, Spats2, Aldoc, Ccng1, Serpini2, Egln3, Srsf5, Atp6ap2, Sec11a, Cfl1, Emc3, Ntmt1, Alb, Sdcbp, Glod5, Pecr,
Ddx42, Rdh11, Sf3b2, Idi1, Ndrg1, Col4a1, Csde1, Cyb5b, Abcf1, Pgk1, Lamtor1, Lmcd1, Adm, Plat, Cdkn1a, Casp7, Vldlr, Gars1, Scn4a, Lsm10

Down-regulated or lower (355):
Acaa2, Acadl, Acta2, Adi1, Adtrp, Agrn, Agt, Akr1a1, Akr1c14, Akr1d1, Akr7a3, Alad, Alcam, Aldh3a2, Amfr, Ankrd13c, Anp32a, Apcs, Apoa1, Apoa2, Apoa5, Apoc1, Arf4, Arl2bp, Arl6ip5,
As3mt, Atp5f1a, Atp5f1c, Atp5f1d, Atp5mc1, Atp5mc2, Atp5mc3, Atp5mf, Atp5po, Azgp1, Baat, Bcap31, Btf3, C10h5orf15, C13h1orf115, C3, C4bpa, Ca3, Calm2, Calm3, Carhsp1, Cavin3, Ccl2, Ccl6, Cct2,
Cd276, Cd74, Cdc50a, Cdipt, Cdo1, Churc1, Cib1, Cideb, Cldn3, Cldnd1, Clta, Cnp, Cops2, Cops6, Cp, Cpn1, Cr1l, Creld2, Crot, Csrp1, Ctnnal1, Ctsc, Cxcl1, Cxcl11, Cyb5a,
Cycs, Cyp1a2, Cyp2c22, Cyp2c6, Cyp2e1, Cyp3a18, Cyp3a23-3a1, Dab2ip, Decr1, Dhrs1, Diaph1, Dpp4, Dram2, Dus1l, Dusp3, Ebpl, Eci3, Eef1b2, Eef1g, Ei24, Eif2d, Eif3h, Emc10, Enpp3, Ephx1,
Ergic1, Esd, Ethe1, Exosc4, F10, F5, Fabp1, Fabp7, Fam120a, Fbxo9, Fbxw5, Fetub, Fkbp11, Frk, Fth1, Gabarap, Gamt, Gc, Glod4, Glul, Gpx2, Gstm1, Gstt3, Gypc, Hadh,
Havcr1, Hmgn1, Hmgn3, Hnrnpk, Hp, Hrg, Hsbp1, HSD3B, Hspa5, Hspe1, Hypk, Ibsp, Irak1, Irf1, Irf7, Isyna1, Itgb1, Itih3, Itih4, Kdelr1, Khk, Pnp, Lamtor2, Lcat, Lcn2,
Ldha, Lgals3, LOC100125365, LOC100910973, LOC120101643, LOC120102456, LOC685548, Lsr, Lurap1l, Lyplal1, Mal2, Maob, Mdh2, Mgat1, Mgst1, Mif, Mpc1, Mpnd, Mrpl16, Mrpl17, Mrpl18, Mrpl41, Mrps12, Mrps35, Mst1,
Mtarc2, Mtmr6, Mtx2, Mxd4, Ndfip1, Ndufa5, Ndufb10, Ndufb7, Ndufs2, Nfe2l2, Ninj1, Nipsnap3a, Nit1, Nlgn2, Nme2, Nme3, Nr0b2, Nrep, Nsdhl, Nt5e, Nudt4, Orm1, Os9, Osbpl9, Osgin1,
P4hb, Pabir1, Pah, Paics, Palm2akap2, Park7, Pawr, Pcbp1, Pdcd6ip, Pdia3, Pgrmc1, Phlda3, Pigr, Pkdcc, Plbd2, Plpp2, Pnrc1, Pon1, Pon2, Ppa1, Ppp2ca, Ppp2cb, Prdx4, Prelid1, Proc,
Psma1, Psma2, Psma4, Psma6, Psmb10, Psmb2, Psmb3, Psmb4, Psmb7, Psmb9, Psmc2, Psmd3, Psme1, Psme2, Ptgr1, Ptpn11, Ptpn21, Pts, Pxmp2, Pyroxd2, Rab17, Rab5if, Ran, Rarres2, Rbbp7,
Rbm3, Rcbtb2, Reep6, Rela, Rhoa, Rida, Rnase4, Rnf130, Rnls, Rpl10a, Rpl29, Rpl32, Rpl35a, Rpl39, Rps11, Rps17, Rps19, Rps5, Rps7-ps20, Rps8, Rpsa, RT1-Da, S100a10, Sdf2l1, Sdf4,
Sdhd, Selenbp1, Selenof, Selenoh, Selenop, Serpina10, Serpina3m, Serpina3n, Serpinb9, Sert1, Shfl, Slc22a18, Slc2a2, Slc40a1, Smpd1, Snrpel1, Snw1, Sod1, Son, Sorbs1, Spp2, Sptbn1, Sqor, Stap2, Stard10,
Stmn1, Stmp1, Sulf2, Sult1a1, Swi5, Tagln2, Taldo1, Tardbp, Tbca, Tcp1, Tfg, Tgif1, Tgm2, Tgoln2, Timm13, Timm8a1, Tm4sf4, Tmed2, Tmed9, Tmem150a, Tmem176a, Tmem183a, Tmem205, Tmem223, Tpt1,
Tram1, Tsen34, Tspan31, Tst, Tubb4b, Txn1, Ubl3, Ugp2, UGT1A6, Ugt2b15, Upb1, Uqcrh, Urah, Uso1, Vangl1, Vdac3, Vkorc1, Vmp1, Vps9d1, Vtn, Wdr1, Wdr83os, Wfdc2, Wsb2, Xpc,
Ybx1, Ybx3, Ywhah, Zfand6, Zfp36l1
